Organism: Homo sapiens
Source: Enrichr library Sciplex Drug Perturbation Signatures 2025
Set type: genes differentially expressed after treatment with a drug or compound
Resource: https://jaspar.elixir.no/

Up-regulated or higher (499):
ABCA12, ABCC3, ABHD11, ABHD2, ABI1, ABL2, ABLIM1, ACSS3, ACTN4, ACTR3, ACVR1B, ADAR, ADGRL1, ADIPOR2, AFAP1L2, AFDN, AFF4, AGPAT3, AGR3, AGTPBP1, AHNAK, AKAP1, AKIRIN2, ALPK1, ALS2,
AMOT, ANK3, ANP32A, ANTXR1, ANXA6, ANXA9, AOPEP, AP3B1, APH1B, AQP3, AREG, ARID5B, ARL6IP5, ARPC2, ATP5F1E, ATP5MC3, ATP6V0E1, ATP8A2, ATP9A, ATRNL1, ATXN1, B3GALNT1, B4GALT1, BABAM2, BACE2,
BAZ2B, BCAS1, BCAS3, BCAS4, BCL10, BCL9L, BMERB1, BMP7, BRD4, BRWD3, CALM2, CALR, CAV1, CCDC125, CCDC7, CCDC83, CCNYL1, CCT3, CD109, CD24, CDH15, CDK14, CDKL5, CDV3, CELF1,
CEMIP2, CEP112, CHD3, CHD9, CHKA, CHST15, CLCN3, CLDN3, CLDN4, CLIP1, CLMN, CLSTN1, CMBL, CMYA5, CNDP2, CNIH4, COL4A6, COPA, CSDE1, CSRP1, CTSD, CUEDC1, CYRIB, DAAM1, DCAF5,
DCLK1, DDAH1, DEGS1, DFFA, DIAPH2, DLG5, DNM1, DNMBP, DOC2A, DOCK6, DPEP2, DSC3, DSCAM, DSG2, DST, DUSP16, DYNC2H1, ECE1, ECH1, ECHDC2, EEIG2, EFR3A, EIF2AK2, ELOVL6, EMP2,
ENSA, EPS15, ERBB4, ERC1, ERC2, ERMP1, ERRFI1, ESCO1, ESD, ESRP1, ETV6, EVL, F11R, FGF13, FHIT, FN1, FOCAD, FOS, FOXA1, FOXK2, FOXP1, FTH1, GABPB2, GALNT10, GCC2,
GDF15, GDPD1, GIPC1, GLDN, GLRA3, GMPR2, GNAS, GNB1, GNB5, GNGT1, GPRC5A, GREB1, GRIK5, GRINA, GTF2IRD1, HACD3, HDHD3, HIF1A, HIP1, HIVEP3, HLA-E, HMCN1, HMGA1, HNRNPR, HSH2D,
HSP90B1, HSPB1, ID3, IER3, IFI27, IFI6, IGF1R, IGFBP5, IGSF1, IKZF2, IL13RA1, INHBA, IQCN, IRF2BPL, IRS1, IRS2, ITPKC, ITPRID2, JARID2, JUP, KAZN, KDM5B, KIAA1217, KIF13A, KPNA4,
KRT13, KRT18, KRT19, KRT8, KRT80, KRT81, KSR1, KYNU, LAMC1, LARP1, LDAF1, LGALS3, LGALS3BP, LIPH, LMNA, LMNB2, LMTK3, LOC102724023, LPCAT1, LPP, LRMDA, LRP1B, LSG1, LSMEM2, MACC1,
MACF1, MAGED1, MAL2, MAML2, MAN1A1, MAP2K5, MAP3K14, MAPK10, MAPK1IP1L, MBD5, MBNL2, MCC, MDK, MECP2, MEIS3, METAP2, METTL21A, MGAT4A, MGLL, MGRN1, MIPOL1, MLLT3, MLXIP, MORF4L2, MPP2,
MRC2, MRPS5, MRRF, MRTFA, MSI2, MTDH, MUC1, MUC16, MUC5B, MYADM, MYH9, MYO19, MYO1B, MYO6, NAA50, NAV1, NAV2, NBPF19, NCAM2, NCOA3, NDUFAF2, NDUFAF6, NECAB1, NEDD4L, NF1,
NHSL3, NIPAL3, NKAIN2, NMD3, NME7, NOL10, NOTCH2, NR2C1, NUMA1, OAS1, OAS3, OSBPL9, P3H4, PACS1, PALLD, PANK3, PAPSS2, PARD6B, PARP14, PARP4, PARP8, PAWR, PCED1B, PHF21A, PIK3C2B,
PIP5K1A, PKIA, PKN1, PLAC1, PLAGL2, PLD3, PLEKHA4, PLEKHF2, PLIN3, PLS1, PMP22, PNKD, POGZ, POLR2B, PPHLN1, PPP1R9A, PPP2R2A, PRELID2, PRICKLE2, PRKCH, PRLR, PRPF38B, PRR11, PRRT3, PRTFDC1,
PRUNE1, PTGR1, PTK2, PTPN13, PTPRF, PXDN, QPRT, RAB11FIP1, RAB29, RAB31, RAP1GAP2, RBM47, RBMS2, RCAN3, RDH11, RDX, REEP3, RGS17, RHOBTB3, RIGI, RIMS2, RLF, RMND1, RMND5B, RNF13,
RNF41, RNF43, RORA, RPL10A, RPL12, RPL15, RPL23, RPL35A, RPL39, RPS11, RPS12, RPS17, RPS27, RPS28, RPS4X, RPS6KA2, RPS6KC1, RREB1, RTF1, RTN4, S100A10, S100A14, SAMD12, SAMD4A, SATB2,
SCD, SCD5, SDK2, SELENBP1, SEMA3B, SEMA3C, SEMA4B, SERINC5, SERPINA3, SFXN1, SGCG, SGMS1, SH3D19, SINHCAF, SKIL, SLC16A6, SLC25A13, SLC25A24, SLC25A25, SLC30A5, SLC35A3, SLC38A1, SLC38A2, SLC39A1, SLC39A14,
SLC39A6, SLC4A7, SLC7A2, SLC9A7, SLCO3A1, SMAD3, SMG1, SMIM14, SNX17, SNX29, SOX4, SP100, SPATA17, SPTSSB, SQSTM1, STC1, STC2, STOM, STOX2, SULT2B1, SUPT3H, SVIL, SYBU, SYDE2, SYTL2,
TACSTD2, TANC2, TANK, TBC1D32, TBL1X, TBL1XR1, TCEA1, TECPR2, TET1, TGFB2, THBS1, THOC7, TIPIN, TJP2, TLK1, TMC4, TMEM117, TMEM154, TMEM44, TMEM67, TMSB4X, TNFRSF11B, TOM1L1, TOPBP1, TOR1AIP2,
TPD52, TPM4, TRANK1, TRIM14, TRIM25, TRIM37, TRIM56, TSPAN1, TSPAN15, TTC28, TUFT1, TXNIP, UBE2E2, UBE2H, UBL3, UBR1, UBR5, USP14, UTRN, VAMP8, VEZF1, VMP1, WBP2, WIPF1, WSB1,
WWC1, WWP1, XBP1, XIAP, XPO1, XRRA1, YEATS2, ZBTB20, ZBTB7A, ZDHHC9, ZFAND3, ZFHX3, ZMAT3, ZMYND8, ZNF121, ZNF155, ZNF217, ZNF236, ZNF280C, ZNF397, ZNF462, ZNF609, ZNF618, ZNF714

Down-regulated or lower (500):
PLXNA4, ZSWIM5, UGDH, ZNF721, UBAP2, NSMCE2, PCLO, ARL15, PDS5A, TUBB, ARID1A, RNGTT, MACROD2, XPOT, SRSF4, CYP20A1, MAGI3, LMTK2, EP300, PABPC1, SSBP2, UBC, WDR20, MBTD1, TOGARAM1,
RPN1, BLTP2, GEMIN5, PPIG, MCM7, COMMD10, RAD18, PRIM2, PCSK6, BICD1, WWOX, ATP6V1A, LRBA, RPS25, HEATR6, NR2F2, TRIM44, PTGES2, VPS72, LARGE1, KMT2C, PA2G4, ZNF652, TACC1, UBE2R2,
RPS21, CCNI, LMAN2, PDPR, PPP1R10, CNOT4, HS3ST3A1, RNF216, GTF2IRD2B, PTPRG, SLC38A10, VWA8, ELP2, CDK19, RBM33, GAPDH, CDK13, EIF3I, MCM9, CENPP, TMEM164, DTNB, CTNND2, GAN, PRKRIP1,
AQR, CAMKMT, RABL6, YY1, CDH18, NRP1, RPS29, CYB561, HM13, RALGAPA1, VAPB, FAF1, CA8, TEAD1, EXOC4, ZC3H18, LANCL2, UNK, PBRM1, BRWD1, VAV2, ANKS1B, RBM6, CARMIL1, NXNL2,
FREM2, UACA, PPP1R13B, CHD6, FAM120A, PPIB, TJP1, ZMYND11, IMMP2L, CUX1, CDC42BPB, NEO1, SLC52A2, GTF2I, PRKAR2A, RANBP17, CASK, SS18L1, SEC61A1, ZCCHC7, MON2, MCU, SND1, NHSL1, SAPCD2,
ZNF518A, DMXL2, ITPR2, KPNB1, MAU2, PMEPA1, COPE, PIEZO1, DGKH, EEF1A2, KDM3B, SLC1A5, PCBP3, GNAQ, ZNF106, MARK3, ATAD2, TRRAP, NUMB, GRB2, ITGAV, MCCC2, TLN2, KTN1, EIF4G1,
CD81, ZZEF1, GATAD2B, RPS7, BRI3BP, FANCC, DNM2, SRRM2, GIGYF2, APBB2, LOC112694756, NUP160, PSMD12, BRCA2, SMYD3, ROCK2, PATJ, NBAS, PPM1D, LTBP1, MAN1A2, REV3L, ANKRD11, HNRNPU, SQLE,
REPS1, DIDO1, PAN3, VPS13B, PARD3B, BTBD7, ABR, RPRD2, UBR2, ADAM17, AKT1, PSMD2, AK1, EHMT1, TPT1, RASAL2, RNASE3, HELZ, TMPRSS4, SEPTIN9, PLXDC2, FANCM, HERC2, ATAD2B, ABHD18,
PRKDC, NCOA1, STARD10, PIP4K2A, ENO1, NAALADL2, TNPO1, GLYR1, USP32, NCAPG2, NCKAP5, CTCF, PPM1H, DEK, TNRC18, OSBPL10, SNX5, ARID1B, TBC1D5, GLG1, RPL30, RBPMS, ABTB2, ASF1B, MKI67,
ADRM1, ARMC9, PDE8A, NRG3, SENP6, CFAP161, DLG1, TAC4, LGALS12, AP2M1, GPC6, RPS8, PRPF6, ZER1, DNAJC1, SLC12A2, ROCK1, NPAS3, MYO5C, RAB11FIP3, CCSER1, RPL23A, SIPA1L1, DIP2C, TRIM33,
FRMD5, NUDC, DENR, ATXN7L1, PUS7, GMDS, SYT1, MLEC, STK24, AGAP1, HUWE1, CHCHD3, RCOR1, EXOC6B, RPL18, TRIO, GPR137C, NFIB, WDR45, MBNL1, ATP2B1, RAD51B, SBF2, DCAF7, P4HB,
DPYD, TFF1, SRRM1, SIN3A, NCOA6, VCP, ZSWIM6, BDP1, APPBP2, DOCK1, CELSR1, LLGL2, KAT6B, TCERG1, UBTD2, ELF2, MCM4, FZR1, PITPNC1, HSP90AA1, PIK3R1, GATA3, BIRC6, FBXL17, CD151,
ITGB5, ZNRF3, SYNE2, SHTN1, SLC25A36, BPTF, THSD4, QRICH1, SRP72, NPNT, RPS3, PRPF3, ADCY1, MRPS34, STXBP5, ERBIN, UBR3, H3-3B, DPM1, SPIDR, MAP4K5, WDFY3, GPHN, LRIG1, EEF1D,
R3HDM1, EPHA6, PPDPF, UBE4B, KIF21A, XPR1, GSPT1, SLMAP, SHISA9, LDHA, ATF5, GALNT11, CAMSAP2, PPP1R12B, SEC11A, RPL38, TPI1, GATAD2A, CAMTA1, EVPL, BSG, USF3, EXOC6, NPDC1, PDXK,
DAG1, IQGAP1, H2AC6, CHLSN, CARM1, PI4KB, THADA, SLC4A10, TUBD1, PTPN1, SPTBN1, SUGP2, EYA3, SULF2, RAB3D, SENP2, CENPF, MTSS1, CDC42SE2, PCNT, ZFYVE21, ZHX3, TRAPPC9, NCOR2, CD63,
MAP4, KPNA6, PPP1CA, MCM3AP, LRRC58, CUL3, TOP1, ASH1L, CACNG4, SPTLC2, MED13L, RPS9, TRPS1, TRA2A, INTS6, TTC3, PSMB7, CCDC6, TMEM245, RASA2, ESYT2, NUCKS1, KMT5B, CBFA2T2, CALCR,
TMTC2, IDH2, SOS2, ATOSA, BCAR3, TRIM28, FDPS, RPS6KB1, VKORC1L1, NHERF1, SKA2, ITPK1, RSF1, TULP4, RAD9A, PARN, JAK2, TBC1D9, PKM, SERPINA2, PCNX4, MALRD1, ELOF1, NRF1, PRKCE,
TMEM131, CST3, FANCA, KDELR2, VTI1A, NFATC2IP, HMGB1, COPB1, RHEB, PPP3CA, TSC22D1, AKAP13, PPP2R5E, PDZRN3, HECTD1, TRPM7, MAP4K3, CLASP1, DNAJC5, COX8A, DIAPH1, MROH1, BAZ1A, ADCY9, DIP2B,
ADI1, RTN4RL1, HECTD4, CCND1, CLTC, IGFBP4, TMEM178B, GNB2, BRIP1, SLC24A3, ADARB1, PRKCA, LMNB1, TMED3, GFRA1, CEP350, GOLGB1, HDGFL3, SIDT1, INPP4B, SOS1, HERC4, SDK1, TTF2, OS9,
MAP3K9, AGR2, RPLP2, CREBBP, MED13, FGF12, ADAMTS19, SMG6, SORT1, ARFGEF1, FOXO3, BZW2, TAOK3, CORO1B, MAP3K3, RPS2, GOLGA3, UBE2G1, PTPRA, ESR1, BICDL1, ARID4A, RABEP1, NCOA2, EP400

Gene set: MCF7 TACEDINALINE 1ΜM 24H
